Gene list: BE-03-XC62_10uM
Species: Homo sapiens
Database: Harmonizome dataset NIBR DRUG-seq U2OS MoA Box Gene Expression Profiles
Description: Dose=10uM, 1-Ter-Butyl-3-P-Tolyl-1h-Pyrazolo[3,4-D]Pyrimidin-4-Ylamine, Apoptosis Inducers;Inhibitors of Signal Transduction Pathways;Abl Kinase Inhibitors;Src Kinase Inhibitors targeting ABL1, FYN, HCK, SRC, ABL2 (Novartis, 1400)
Link: https://pubchem.ncbi.nlm.nih.gov/compound/1400
Set type: drug perturbation
Association: gene-drug perturbation associations by differential expression of gene following drug perturbation
Measurement: gene expression by RNA-seq

Increased expression (279):
ID3, CSNK2B, RPLP1, SERF2, RPS21, CTSL, NNMT, UBC, C11orf24, MDK, HCFC1R1, S100A6, RPL38, COX5B, RPL36, MZT2B, RPLP2, RPS27, C19orf33, RPS10, TMSB10, GPX4, MT1E, MRPL13, RPL37,
PHPT1, IFI27L2, RPS18, RPL27A, TSTD1, RPS29, COX6B1, SELENOM, ELOB, NDUFAF3, RPS3, BLVRB, RPL18, RPL13A, RPS19, C12orf57, AKR1A1, RPL28, SSR4, SAA2, RPL29, MZT2A, ROMO1, RPL32, RPL35A,
SELENOW, RPL19, CNFN, OST4, CARHSP1, LAMTOR4, CST3, CEBPD, FKBP2, UBB, LY6E, BLOC1S1, RPS16, RPL18A, RPS11, RPS5, RABAC1, DNPH1, DPM3, F2R, MS4A15, GUK1, ISG15, RPL15, RPS15,
PRDX5, METRN, NDUFB7, ALKBH7, RPS28, NME3, FAU, RPL35, CISD3, NDUFB4, ELF3, SLC16A14, NDUFS8, RPL37A, LGALS1, NDUFA2, MVP, TMEM256, MAGED2, HLA-A, POLR2L, COMTD1, NAA38, SNRPD2, PSME1,
GSDMD, FES, SELENOP, UBA52, AK5, KRT17, UQCR11, VPS28, ABCB5, MRPL52, UQCC2, RPL27, ECH1, ERP29, RPL31, COX6A1, IFITM3, NDUFA3, ID1, PSMB8, CITED2, PFDN5, PRDX2, COX8A, PNKD,
LAMTOR2, ATP5MC2, IL32, PSME2, RPL41, TSPO, WBP1, GSTM4, NDUFA7, PTP4A3, SCAND1, RPL26, RPS26, TMEM258, TSPAN4, TMEM141, ATP6V1F, RPL7A, TRIP6, MT1X, ATRAID, ERGIC3, UNC119, ZNF90, PAFAH1B3,
RPL12, MGST3, CCN3, CIAO2B, PAGE2B, HINT2, TMEM205, UQCRQ, C4B, PTPN11, PTGES, POLR2I, RPL34, METTL26, IGFBP6, TIMM17B, FAHD2B, RPS9, CENPX, FTL, GSTP1, LTB, TMEM160, LIMCH1, CLMB,
NDUFB11, ZDHHC12, ETNK2, FAM89B, GET3, APEH, TIMM8B, NR4A1, RPL39, YIF1B, AVPI1, SYNGR1, DRD2, ETFB, PSMB9, SHISA4, GSTZ1, DGCR6L, SAA2-SAA4, AURKAIP1, NR4A3, UBL5, UQCR10, CSRP1, TNNT1,
FST, ALKBH2, MICOS13, C3, TMEM219, RPS25, ECI1, IFITM2, NAXE, COMMD4, TIMP1, NDUFA11, ATP6V0B, NDUFA13, SMIM29, S100A9, PCOLCE, RSL24D1, ANTKMT, OBSL1, CDKN1C, RPL22, IL6, SDC4, HS1BP3,
IDH2, GRHPR, RNASEH2C, RPS17, POP5, RPL10A, BSG, CCDC142, ABHD12, C19orf81, SELENOH, HAGHL, IFI30, RPL36A-HNRNPH2, PLD6, HDAC5, NDUFB1, HS3ST6, NFKBIA, KHK, CCL2, TNFAIP3, ZNHIT1, KRT14, CUEDC2,
ANAPC11, KRTAP3-1, TMEM120A, FCGRT, TLE5, TRAPPC6A, UBE2QL1, POLR2G, APOBEC3B, COX7A2, SLC5A5, S100A4, CXCL3, MARVELD1, EFHD2, GALK1, SMDT1, NTF4, CXCL14, MFAP5, LAGE3, KISS1, EEF1D, MYL2, ETHE1,
APRT, RACK1, RPL30, NUDT22

Decreased expression (322):
CLPTM1L, PMEPA1, SERPINE1, MYEOV, TGM2, DNAJB2, CCN2, PPP1R13L, UPP1, RAN, COTL1, PDXK, AMIGO2, CGB3, PGK1, TGFBI, FHL2, PSMD2, HSP90AB1, RARA, CGB8, CCNY, TINAGL1, SLC2A1, PDLIM7,
ETV4, CAPN2, COL1A1, TPM1, SLC12A7, WNT11, RTN4, MTHFD2, HNRNPAB, MFAP2, AP1M2, CLTB, PFDN1, JPT2, EIF3J, COL4A2, CAVIN1, EIF3B, LDHA, TAGLN2, TUBA4A, REXO2, MED20, FOXD1, RBM3,
RHOA, HNRNPC, CALB2, DNAJC5, EDARADD, SCX, EIF3C, FRMD6, FDFT1, TAB2, TMEM50A, PPP4R3A, IER3, ASPHD2, SRSF9, RNF187, UBE2E3, CALM2, CLTA, FUBP1, XRCC6, TFRC, YBX1, BMPR2, EPHB2,
SERBP1, TWF1, HNRNPA2B1, ENO1, PRDX3, SCD, NOMO1, PEA15, SLC7A5, GLS2, SERTAD3, PFKP, HNRNPD, PABPC4, SMAD7, TPI1, EI24, PPP1R18, SHC1, DNMT1, MRPL14, NPLOC4, FOXS1, SYNPO, MAPK1IP1L,
TSPAN5, EIF2S1, HPS4, RBFOX2, SFT2D1, EIF4G2, TUBB6, BNIP2, PPM1G, ELAVL1, NPM1, UBE2J1, U2AF2, MSMO1, FLNC, NUMB, ZNF740, AURKA, KCMF1, TAGLN, DENR, SERPINE2, HNRNPM, BIRC7, EPDR1,
BOP1, SNX5, STX6, POTEF, CCND1, HELZ, KPNB1, SRSF3, DOCK2, HRNR, MAF1, ZNRF1, FGF21, JPT1, FTSJ1, C8orf88, VCP, ZNF250, ITGB5, GNPNAT1, PKM, PRELID1, EZR, KAT2A, TCF7L1,
FOXK2, RAB15, HMGA1, SH3BGRL3, SURF4, RAB11FIP4, SMG1, WNT5B, GNB1, TAF9, UBXN6, BCAP31, DNAJB6, GNAI2, P4HA2, VDAC1, MTCH1, MICA, MTPN, KLF11, GADD45B, PPP1R14B, EBNA1BP2, MAP1B, HTR1D,
SERTAD1, METRNL, GNAS, LOXL4, SUMO2, PPP1CC, PTBP1, KRT80, BHLHE40, KIF5B, MAPK1, TTI1, NSUN2, TRIO, MORF4L1, SRPK2, NCF2, TFG, PFDN4, ARF6, THY1, MPRIP, EIF5, PITPNB, CNN3,
KLHDC8B, ZNF384, UBASH3B, GTF2A1, WWC2, DOLPP1, ERH, SLC25A21, LIMS1, RRM2, IPO4, CCT5, BUB3, DDX56, SLC35E1, PLEKHG3, SH3BP5, ITPKC, MAGEA1, SOWAHC, RAB18, TEAD4, AP2B1, SNAPC1, BCL7B,
TRIP12, DHCR7, EFTUD2, CDK14, TUFT1, PPME1, SLC29A1, PDZD4, METAP2, CCT3, ARRDC3, IRF2BP2, TOM1L2, PODXL, ABAT, CCT6A, KTN1, MAT2A, ATP13A3, RNASE1, CYCS, GHITM, COL4A1, VRK2, SRFBP1,
SFPQ, YWHAZ, TSPAN31, MAGEA4, TARDBP, PRKCA, MCM3, EPB41L3, KDM3B, KIAA1671, CNNM2, ZNF324, PCGF3, CLDN4, PUM1, GNA12, PIGS, MYT1, TMEM43, PWWP3A, TIMM13, RAB5C, SUDS3, SNRNP70, ACO1,
FAM241A, ADIPOR2, VIM, ILF3, HSPB1, GATA4, LDLRAD4, TAF7, CLCF1, ARFGAP1, SLC3A2, CDK5R1, LPGAT1, CAMK2N1, BPNT1, GSK3B, TPST2, POGK, SIPA1L1, SNX6, ATP11A, C12orf75, GALNT2, HCFC1, MED6,
LASP1, KLK6, SLC39A14, NME1, DIP2A, ATP6V0C, RAP1GDS1, PFN1, TAFA5, PRPF19, DNAJB1, LFNG, ZNF814, HINFP, UHRF1, TMCC1, GRB2, AMFR, KDSR, ATP9B, IMMT, YWHAQ
